Organism: Homo sapiens
Source: Enrichr library Old CMAP
Set type: genes differentially expressed after treatment with a drug or compound
Resource: http://www.broadinstitute.org/cmap/

Up-regulated or higher (100):
CACNA1I, VGLL3, TMF1, KIT, FGFR1, KLHL25, HSD17B8, LEFTY2, P2RY6, CD80, RXRB, TYMS, NPC1, MATN3, SLC35D1, CD58, CPZ, RUNX1T1, HOXB5, HTR6, HOXC4, UBOX5, NR1H4, PHLDB1, CCDC85B,
PATZ1, FGB, EREG, PER1, CLCN7, CYP1A1, SRP72, ELOVL5, ECE1, SULT2A1, PIK3IP1, SLC16A3, HIF1AN, FMNL1, NPR2, TRAPPC14, CA9, RAB31, ARHGEF10, LY6G6C, FOXF1, MYL4, SPTB, HNF1B, MILR1,
NEBL, BTBD8, NOP16, CSN1S1, THEMIS2, ITGA8, MYO9B, MZB1, FUT1, PP14571, ERN2, ELP6, CFHR4, FARP1, GRAMD1C, CEP152, COL1A1, ZBED4, SRSF7, ASIC1, PROX1, IGF2BP3, PDE4C, HPS1, CREBZF,
COQ7, KCNJ5, XCR1, KRT6A, MC2R, CHI3L1, ST7L, DDX51, SPTBN5, SULT1A2, SNCA, NFKBIB, GPATCH4, PDLIM3, LIFR, KCNJ3, PSMB9, FAAP100, ZNF224, SLC48A1, MMP9, PRIM2, PRF1, PVR, CCDC57

Down-regulated or lower (100):
SELENOP PIM2 KDM5C CREB5 FBXL7 SYTL2 IL20RA LOC100286895 ZSCAN2 RIMBP2 RPL23AP32 MGP H3C11 PWAR5 ZFP30 PLA2G15 LOC100288671 CPNE7 STRA6 HYMAI ZNF747 FGD1 GID4 H3C1 GALNT14
SNORA21 HOXB9 CHRDL1 BNC1 TSPOAP1 BCORL1 LOC730101 H4C3 FRS3 CNKSR1 ZNF675 RIBC2 CEP97 KBTBD11 NKX3-2 HDAC7 TSC22D4 NRTN SLC4A1AP VSIG10 MAP3K7CL WDR33 LSM14B SLC4A3 SYNE3
TBXAS1 PRKAB2 OSBP2 GTF2A1 H1-3 PRELID3B MAGEH1 CDC42EP1 MN1 EXOSC1 EPHA4 UAP1L1 LATS1 TRMT9B IQSEC2 MUM1 ZNF639 EFNA3 EPB41L5 ZNF408 TASL NPM3 KCNMB4 HRH2 SLC16A10
MUC2 LOC150759 GAL3ST4 BBOF1 EDIL3 TMEM209 SDC3 CXCL2 ZNF428 PLD2 EDAR SLC12A8 TAB1 MTERF1 SLCO1B1 MYOZ3 CD82 ZNF623 MAPK3 ZNF254 ACAD10 LOC171220 ZC2HC1C JHY ZNF549

Gene set: metformin-5068
